# rhein

Organism: Homo sapiens
Source: Harmonizome dataset LINCS L1000 CMAP Chemical Perturbation Consensus Signatures
Set type: small molecule perturbation
Association: gene-small molecule associations by differential expression of gene following small molecule perturbation
Measurement: gene expression by L1000 assay

An anthracene that has formula C15H8O6. (Chemical Entities of Biological Interest Ontology, CHEBI_8825)

Increased expression (255):
KBTBD2, TENT4A, HTRA1, SERPINF1, PANX1, CDCA4, ZNF395, PTPRK, CCDC93, YTHDF1, IST1, UBQLN2, BUB3, CCL16, VPS72, SOWAHC, BCOR, HCCS, CCNB1, ZNF721, OPRPN, THBS2, TSN, TTI2, UBE2C,
IRF9, ZNF324, CRKL, CKS2, GTF2H2B, EMP2, RBM4B, DBF4B, DACT1, ZC3H11A, KCNJ10, RANBP2, PSMD12, RYBP, WDR6, ASPM, F12, SS18L1, NEK2, MMP2, LUC7L3, CEP55, MBD1, WBP11, CDK5RAP1,
PRR11, TCEA1, PROX1, AGL, NR2C2, TXLNA, CUL3, NUP153, SSPN, ZNF587, SAR1A, CSNK1D, SCGB2A2, H2BC14, OLFML1, CCNF, PLS3, ALDH3B2, MID1, CEL, RGS4, MED17, MARCHF6, C1R, NONO,
GREM1, TRPV1, UBQLN4, KHDRBS3, HMGB3, ECM2, TOX, NGDN, FAM13B, ICE1, GSTT1, RBM39, CDCA3, LOC730101, PPEF1, ARID5A, PPFIBP2, ADNP2, C10orf88, HHAT, STARD7, ZMYM2, MARCHF1, DDX5, ADAM12,
LZTS1, PBRM1, SLC6A2, ZNF221, IPO13, KIF20A, CXCL14, KPNA2, COL8A2, OGT, SRSF5, SAP30L, RCAN2, SRRD, ANGPTL2, FERMT2, FAF2, ZNF24, CERT1, FBXW12, MAP4K1, DCAF16, HNRNPH2, GHR, NR2C1,
ASB8, MAT2A, ZNF410, ZNF484, HNRNPH1, FBLN2, ZCCHC2, ZBTB20, NIF3L1, SCO2, NAT1, CITED1, HNRNPA1, LBH, RGS16, WDR59, PDHA1, CPEB3, ATF5, CTCF, FHOD1, BAZ2A, RBM41, TAF1D, MSH6,
COL1A1, ZCCHC10, PPP4R1, C1S, AP1G1, ITGA9, FOXM1, PEX2, MCUR1, KIF26B, GGNBP2, EZR, H2AC18, NUAK1, MXRA5, ABCB7, DKC1, KIF23, LUM, FGF12, ZNF12, AURKB, DSC1, SIRT1, PAIP1,
MACO1, KIF4A, DENND1B, STARD5, SLC16A2, HOXA5, PRPSAP1, GPNMB, HMGCR, MST1, DCC, VANGL1, MAGEC3, TFIP11, KLF13, PPFIBP1, ARHGAP5, H2BC5, ABCA8, MX2, KCTD3, RNF19B, MAB21L1, CENPE, LIPC,
KIF13A, FAM168B, SMARCB1, GNG13, GTSE1, ZBED8, ANKRD49, FAM110B, AIP, DIP2A, MAK16, GALNT6, METTL17, PNISR, PARP2, MAP4K3, HAUS2, CEP295, FOXK2, PPFIA1, TACC2, KIF11, MED13, FA2H, ABL2,
MYRIP, ANO1, STAU2, KLHDC2, COL16A1, ABCC6, TOP2A, ECT2, NDUFA9, DNMT3L, POLR1B, GTF2H3, NUP62, PKD2L2, IGFBP6, PRRX1, IGBP1, SQSTM1, PIP, BMI1, SPHK1, PQBP1, NUP50, MGP, NEK1,
DDX39A, FN3KRP, ROCK2, PITPNB, ZFP30

Decreased expression (292):
ZNF556 SCARB1 HIF3A ADAMTS13 CRYGD RDH8 SRCAP UPK3B FEZ1 RER1 COTL1 GVINP1 ARPC1A EYA3 SLC30A9 HLA-DOA EML3 OR12D2 ARPC1B DCTD MFGE8 AGK AOC4P CLDN16 DDOST
PHKB JMJD7 DBT PPP1R17 MBD5 KCNA4 ALDH3B1 SIRAL2 OR7C1 MECR PCDHB3 ALX1 PDX1 TRPV5 PDAP1 STX11 OSGIN2 MYOD1 DNPH1 MOSPD3 PGD NMRK2 MKRN3 COG5 FOLR1
RBM17 RIPK2 ERLIN1 GNS TMEM132A TALDO1 PCBP3 FFAR3 DNASE2 IRF8 LPCAT3 KRT3 GDAP1L1 ABCF2 PRKAR2B KSR1 KCNJ4 NLRP2 ITGA2B GALE FUZ SH3YL1 HADHA PSEN2 MYL5
PDE9A BTBD2 PRDX6 ID4 PRND ROBO4 RFX3 GAMT SLC18A3 FAM216A EPN1 CALCB FOXE3 EFCAB6 LDAH TMC6 SAMHD1 TGM2 NCKAP1L SCAND2P GNB5 CD151 PDIA5 GIPC1 HDDC2
SLC9D1 INPP5A ALDH3A2 SEPTIN9 RPN2 GIT1 INPP1 ARHGEF9 ABCC10 N4BP3 HTATIP2 FSTL4 ZNF814 THADA MAP1LC3C NMB TAP2 GPR50 FBXW10B DPP6 KCNG2 LDHC GTF2I GGTLC2 SGCA
CARS2 HSD17B12 KRCC1 NPR1 RPL13 ITGAL NADK IRF5 MSRB2 IDUA ANK1 TMED9 ATR PTPN11 ADAM15 GFOD3P LILRB3 MALT1 LSR MYO10 TAF6L NKX2-5 IL2RB PMS2P5 INE1
RAB3D CHRNG RRAS RGS10 CALR SSBP1 SPOCK2 GJD2 NT5DC2 ITGB3 MXD1 ELAVL1 COL4A6 ADRB3 TUBBP5 BNIP3 SLC7A7 DHX57 FKBP6 APBB1IP GEMIN7 CHMP2A GABRD TNNT2 PTPRS
GDF5 LIAS DDIT4 AAMP IL10RB IGF2-AS DRD5 LILRA3 UBE2G2 RPL22 POM121 P2RX4 RPL24 IDH2 PDLIM2 FAM107A NDUFA3 SNPH NID1 MAVS HLA-DMA CUL7 CTNNBIP1 CLDN7 SYT2
MRPL24 NDUFAF1 PROCR ODAD2 KYAT3 TNNC1 KIF25 FIG4 SIGMAR1 SAMD14 CRNN SHC1 RPLP2 AGPAT3 YWHAH-AS1 RPL28 LPAR3 PMS2P3 SEC23B MFSD1 CDC37 ALPL OR7E14P PCDHB6 PFKFB4
SPATA31F2P OBSCN GLI1 CAPN11 SLC37A1 PRNP SLC8A2 PCDHA5 CASR RABL6 COG4 CCT2 RPSA DPF3 RAC2 SCRIB UNC13A HTR5A TYRO3 RRAGA AGPAT4 HKDC1 HLA-E DFFB HOXB3
PRKCB ALAD MVD SRY ARPC3 SYMPK COPS6 BTN2A3P CDC16 LMAN1L ITPA CAV3 GUCA1A EGFL7 ZBTB7B PCYOX1L SLAMF7 STMN3 ARSD PAPPA MACROH2A2 ZFYVE9 SERBP1 TAS2R7 NPM3
GANAB ROM1 SELENOW ISOC2 OSGIN1 APC2 PEX6 CDH22 MYH3 KCNAB2 HEY2 CSDE1 TRIM46 BECN1 NEUROD6 PEA15 RAPSN
